# Genes Up-Regulated In Expression In Mesencephalon Of 12 Mon Ataxin-2 KO Spinocerebellar Ataxia 2 Mice GSE55177

Organism: Mus musculus
Source: Enrichr library HDSigDB Mouse 2021
Set type: gene signatures collected for Huntington's disease research
Resource: https://www.hdinhd.org/

Genes (310):
Acer2, Acin1, Acvr1c, Adamts4, Adarb2, Adat2, Adgrg2, Adgrl3, Adi1, Ahi1, Aldh16a1, Ank3, Ankrd11, Ankrd12, Ap1ar, Ap1s3, Ap4m1, Apoc1, Arhgap15, Arhgap36, Arid4b, Atg4a-ps, Atp10d, Atp1a2, B9d1,
Baiap3, Baz2b, Bbs7, Bcat2, Bdh1, Bex6, Bloc1s6, Brd8, Brix1, Bzw2, Cabcoco1, Cacna1d, Calml4, Calr3, Capn5, Caps2, Ccdc25, Ccl25, Ccna2, Ccnt2, Cdh10, Cdhr4, Cdk12, Cdk13, Celf6,
Cers5, Cfap300, Chchd3, Chd2, Ciapin1, Cidea, Clasp2, Clptm1, Cmss1, Cntn2, Coa8, Commd7, Comt, Cops7b, Coq4, Cox18, Cplane1, Cpm, Cpsf4, Csf2ra, Csnk1g1, Cuedc1, Cwc22rt1, Cxcl13, Cyfip1,
Dancr, Dcaf15, Dcps, Dctn4, Dcx, Depdc7, Dnah1, Dnai1, Dnlz, Dusp12, Dusp15, Dvl2, Ebf2, Edil3, Eif2s2, Elmo1, Elovl7, Enkur, Eny2, Epb41l1, Epb41l2, Esco1, Etnk1, Exd1, Fabp7,
Fam227b, Fam32a, Fbxl6, Fbxo44, Firre, Fkrp, Flnb, Flywch2, G3bp2, Gabrg3, Gak, Galnt6, Gcn1, Gdpd3, Gm773, Gnas, Gnl2, Golm2, Gpatch11, Gpc6, Gpkow, Gpr137b, Gpr149, Gpx3, Greb1,
Grik1, Grip1, H2ac4, Hddc3, Helq, Hpca, Htr4, Iftap, Igf1r, Ino80e, Ints8, Invs, Isoc1, Kcnj9, Kirrel3, Kmt2c, Kptn, Lcor, Lpcat1, Lrrc4c, Lsm12, Ltbp3, Lyplal1, Maco1, Magi1,
Map10, Map2, Map6, Mapda, Marchf7, Mast2, Mast4, Matn2, Mbp, Med1, Med29, Meg3, Meig1, Meis2, Metap2, Mettl8, Mmp16, Mtrex, Mtrr, Mtss1, Mttp, Myo9b, Myt1l, N4bp1, Nav1,
Ndufa12, Nedd4l, Nfia, Ngb, Nipbl, Nkd1, Nktr, Nle1, Noc4l, Nol11, Nol4, Nop58, Nos1, Nosip, Npas3, Nrf1, Nsf, Ntn4, Ntrk2, Nts, Nup62, Obi1, Olfml1, Opa3, Ovgp1,
Pabpn1, Pafah1b3, Paip1, Pam, Pantr1, Pbx1, Pex12, Pigbos1, Pisd, Pla2g4e, Plin3, Plppr1, Plvap, Plxna3, Pnck, Pnisr, Ppil3, Ppp1r15a, Ppwd1, Prpf38a, Prss41, Prxl2c, Psip1, Ptov1, Pus7,
Pxdn, Qrsl1, Rabgap1, Rapgef3, Rapgef6, Rbm39, Rbm45, Rccd1, Rdh13, Rec114, Resf1, Riok3, Rlf, Rmnd1, Rnf166, Rnpc3, Ro60, Rpap1, Rps3, Rwdd3, Sass6, Scn9a, Sdc4, Sema6d, Sfi1,
Sgsm2, Shoc2, Sirt4, Skp2, Slc15a2, Slc20a1, Slc25a10, Slc25a51, Slc30a10, Slc6a17, Sltm, Snapc3, Snhg11, Snx30, Sox11, Sp1, Spire1, Spock1, Srsf11, Ssr1, Sumf2, Tasor2, Tfap2b, Thoc1, Thumpd1,
Tia1, Timmdc1, Tmco6, Tmem107, Tmem117, Tmem87a, Tnrc18, Tpbg, Tpmt, Trappc6a, Trmt13, Trps1, Trub2, Tsc22d1, Ttc28, Ttc3, Ttll3, Tubgcp5, Tusc1, Twf1, Uap1, Uba6, Ube3a, Uggt2, Usf1,
Vps33a, Vwa5b2, Wdsub1, Ywhaz, Zc3h11a, Zc3h13, Zfp14, Zkscan8, Zmynd8, Zscan29

Study: GSE55177
